Anastrozole_COLO 205
Homo sapiens, Harmonizome dataset Tahoe Therapeutics Tahoe 100M Perturbation Atlas

Anastrozole perturbation in COLO 205 cell line (Tahoe Therapeutics)

Set type: drug perturbation
Association: gene-drug perturbation associations by differential expression of gene following drug perturbation
Measurement: gene expression by RNA-seq

Increased expression (100):
- LMO7 (LIM domain 7)
- DNAJC15 (DnaJ heat shock protein family (Hsp40) member C15)
- EXT1 (exostosin glycosyltransferase 1)
- SMAD3 (SMAD family member 3)
- SPTBN1 (spectrin beta, non-erythrocytic 1)
- INTS6 (integrator complex subunit 6)
- CYP3A5 (cytochrome P450 family 3 subfamily A member 5)
- MYH9 (myosin heavy chain 9)
- LRCH1 (leucine rich repeats and calponin homology domain containing 1)
- EFNB2 (ephrin B2)
- DSPP (dentin sialophosphoprotein)
- AKAP13 (A-kinase anchoring protein 13)
- RNF213 (ring finger protein 213)
- MYO1E (myosin IE)
- TSC22D1 (TSC22 domain family member 1)
- GCLC (glutamate-cysteine ligase catalytic subunit)
- AREG (amphiregulin)
- CTNNA1 (catenin alpha 1)
- PPP1R15A (protein phosphatase 1 regulatory subunit 15A)
- PKM (pyruvate kinase M1/2)
- SRRM2 (serine/arginine repetitive matrix 2)
- DNAJC3 (DnaJ heat shock protein family (Hsp40) member C3)
- SHB (SH2 domain containing adaptor protein B)
- MAP7 (microtubule associated protein 7)
- ERN1 (endoplasmic reticulum to nucleus signaling 1)
- DST (dystonin)
- KYNU (kynureninase)
- FAT1 (FAT atypical cadherin 1)
- ASPH (aspartate beta-hydroxylase)
- SIPA1L2 (signal induced proliferation associated 1 like 2)
- HKDC1 (hexokinase domain containing 1)
- MAN1A1 (mannosidase alpha class 1A member 1)
- ARGLU1 (arginine and glutamate rich 1)
- SLC2A1 (solute carrier family 2 member 1)
- HSP90AB1 (heat shock protein 90 alpha family class B member 1)
- ZSWIM6 (zinc finger SWIM-type containing 6)
- ELOF1 (elongation factor 1)
- SEPTIN9 (septin 9)
- CATSPERB (catsper channel auxiliary subunit beta)
- NFAT5 (nuclear factor of activated T cells 5)
- ITGA2 (integrin subunit alpha 2)
- HIVEP2 (HIVEP zinc finger 2)
- DSCAM (DS cell adhesion molecule)
- LPP (LIM domain containing preferred translocation partner in lipoma)
- TNFRSF21 (TNF receptor superfamily member 21)
- MGAT5 (alpha-1,6-mannosylglycoprotein 6-beta-N-acetylglucosaminyltransferase)
- EREG (epiregulin)
- EZR (ezrin)
- B4GALT5 (beta-1,4-galactosyltransferase 5)
- ANXA2 (annexin A2)
- CEMIP (cell migration inducing hyaluronidase 1)
- GOLGB1 (golgin B1)
- PABPC1 (poly(A) binding protein cytoplasmic 1)
- YWHAZ (tyrosine 3-monooxygenase/tryptophan 5-monooxygenase activation protein zeta)
- LAMB3 (laminin subunit beta 3)
- HSP90B1 (heat shock protein 90 beta family member 1)
- PDZD8 (PDZ domain containing 8)
- FNIP2 (folliculin interacting protein 2)
- HNRNPA2B1 (heterogeneous nuclear ribonucleoprotein A2/B1)
- DIP2B (DIP2 acetate--CoA ligase B (putative))
- HUWE1 (HECT, UBA and WWE domain containing E3 ubiquitin protein ligase 1)
- RFFL (ring finger and FYVE like domain containing E3 ubiquitin protein ligase)
- SLC12A2 (solute carrier family 12 member 2)
- HCN1 (hyperpolarization activated cyclic nucleotide gated potassium channel 1)
- USP53 (ubiquitin specific peptidase 53)
- MYO5B (myosin VB)
- IFNGR1 (interferon gamma receptor 1)
- CTBP2 (C-terminal binding protein 2)
- SLK (STE20 like kinase)
- ABHD2 (abhydrolase domain containing 2, acylglycerol lipase)
- GULP1 (GULP PTB domain containing engulfment adaptor 1)
- TOX3 (TOX high mobility group box family member 3)
- TOP1 (DNA topoisomerase I)
- SQSTM1 (sequestosome 1)
- PRAG1 (PEAK1 related, kinase-activating pseudokinase 1)
- PPARG (peroxisome proliferator activated receptor gamma)
- GCNT3 (glucosaminyl (N-acetyl) transferase 3, mucin type)
- CTNNB1 (catenin beta 1)
- NFE2L1 (NFE2 like bZIP transcription factor 1)
- HYOU1 (hypoxia up-regulated 1)
- VCL (vinculin)
- CXCL8 (C-X-C motif chemokine ligand 8)
- SET (SET nuclear proto-oncogene)
- EIF4G1 (eukaryotic translation initiation factor 4 gamma 1)
- PDLIM5 (PDZ and LIM domain 5)
- CALR (calreticulin)
- ANKRD10 (ankyrin repeat domain 10)
- RRBP1 (ribosome binding protein 1)
- SPTAN1 (spectrin alpha, non-erythrocytic 1)
- TXNRD1 (thioredoxin reductase 1)
- HSPA8 (heat shock protein family A (Hsp70) member 8)
- TJP1 (tight junction protein 1)
- DPP4 (dipeptidyl peptidase 4)
- BAIAP2L1 (BAR/IMD domain containing adaptor protein 2 like 1)
- FZR1 (fizzy and cell division cycle 20 related 1)
- MYL6 (myosin light chain 6)
- APP (amyloid beta precursor protein)
- DNAJC5 (DnaJ heat shock protein family (Hsp40) member C5)
- HOMER1 (homer scaffold protein 1)
- ALCAM (activated leukocyte cell adhesion molecule)

Decreased expression (100):
- ZMYND8 (zinc finger MYND-type containing 8)
- TPT1 (tumor protein, translationally-controlled 1)
- LYZ (lysozyme)
- GAPDH (glyceraldehyde-3-phosphate dehydrogenase)
- HLA-B (major histocompatibility complex, class I, B)
- PTMA (prothymosin alpha)
- NDRG1 (N-myc downstream regulated 1)
- TXNIP (thioredoxin interacting protein)
- RHOBTB3 (Rho related BTB domain containing 3)
- PLA2G2A (phospholipase A2 group IIA)
- NPSR1 (neuropeptide S receptor 1)
- STAT1 (signal transducer and activator of transcription 1)
- RAB7A (RAB7A, member RAS oncogene family)
- EGLN3 (egl-9 family hypoxia inducible factor 3)
- EPSTI1 (epithelial stromal interaction 1)
- XAF1 (XIAP associated factor 1)
- NT5C3A (5'-nucleotidase, cytosolic IIIA)
- HLA-C (major histocompatibility complex, class I, C)
- H1-0 (H1.0 linker histone)
- TMSB10 (thymosin beta 10)
- CTSD (cathepsin D)
- CHST11 (carbohydrate sulfotransferase 11)
- HLA-E (major histocompatibility complex, class I, E)
- ZBTB20 (zinc finger and BTB domain containing 20)
- ZKSCAN1 (zinc finger with KRAB and SCAN domains 1)
- NPEPPS (aminopeptidase puromycin sensitive)
- PATJ (PATJ crumbs cell polarity complex component)
- UBC (ubiquitin C)
- SSH2 (slingshot protein phosphatase 2)
- S100A6 (S100 calcium binding protein A6)
- IFI27 (interferon alpha inducible protein 27)
- PMP22 (peripheral myelin protein 22)
- RPS24 (ribosomal protein S24)
- MAML2 (mastermind like transcriptional coactivator 2)
- PARP4 (poly(ADP-ribose) polymerase family member 4)
- TM4SF1 (transmembrane 4 L six family member 1)
- DDX17 (DEAD-box helicase 17)
- ERO1A (endoplasmic reticulum oxidoreductase 1 alpha)
- SYNE2 (spectrin repeat containing nuclear envelope protein 2)
- RABGAP1L (RAB GTPase activating protein 1 like)
- PERP (p53 apoptosis effector related to PMP22)
- PTEN (phosphatase and tensin homolog)
- SPDYA (speedy/RINGO cell cycle regulator family member A)
- PIAS1 (protein inhibitor of activated STAT 1)
- P4HA1 (prolyl 4-hydroxylase subunit alpha 1)
- RPS6 (ribosomal protein S6)
- UBR2 (ubiquitin protein ligase E3 component n-recognin 2)
- PTBP3 (polypyrimidine tract binding protein 3)
- ZMYM2 (zinc finger MYM-type containing 2)
- SLC38A1 (solute carrier family 38 member 1)
- PARP14 (poly(ADP-ribose) polymerase family member 14)
- HMGB1 (high mobility group box 1)
- NCKAP5 (NCK associated protein 5)
- RNF149 (ring finger protein 149)
- RPL35A (ribosomal protein L35a)
- SCD (stearoyl-CoA desaturase)
- SCARB1 (scavenger receptor class B member 1)
- PLSCR1 (phospholipid scramblase 1)
- AP3B1 (adaptor related protein complex 3 subunit beta 1)
- RPLP1 (ribosomal protein lateral stalk subunit P1)
- ISG15 (ISG15 ubiquitin like modifier)
- NCOR1 (nuclear receptor corepressor 1)
- AGAP1 (ArfGAP with GTPase domain, ankyrin repeat and PH domain 1)
- VOPP1 (VOPP1 WW domain binding protein)
- BTBD9 (BTB domain containing 9)
- ANXA4 (annexin A4)
- SBF2 (SET binding factor 2)
- PAN3 (poly(A) specific ribonuclease subunit PAN3)
- MPHOSPH8 (M-phase phosphoprotein 8)
- IGFBP3 (insulin like growth factor binding protein 3)
- GCC2 (GRIP and coiled-coil domain containing 2)
- LOC102724023 (glutamine amidotransferase class 1 domain containing 3B)
- ZDHHC20 (zDHHC palmitoyltransferase 20)
- KPNB1 (karyopherin subunit beta 1)
- CD46 (CD46 molecule)
- GNAS (GNAS complex locus)
- ZFP36L1 (ZFP36 like 1 zinc finger CCCH-type)
- VDAC1 (voltage dependent anion channel 1)
- GNPDA1 (glucosamine-6-phosphate deaminase 1)
- MX2 (MX dynamin like GTPase 2)
- WDR45B (WD repeat domain 45B)
- SREBF2 (sterol regulatory element binding transcription factor 2)
- EGR1 (early growth response 1)
- CSTB (cystatin B)
- ATP5F1B (ATP synthase F1 subunit beta)
- NF1 (neurofibromin 1)
- TBC1D22A (TBC1 domain family member 22A)
- DIAPH3 (diaphanous related formin 3)
- RBM39 (RNA binding motif protein 39)
- ATP2C2 (ATPase secretory pathway Ca2+ transporting 2)
- EPCAM (epithelial cell adhesion molecule)
- FOXP1 (forkhead box P1)
- CSTPP1 (centriolar satellite-associated tubulin polyglutamylase complex regulator 1)
- GBE1 (1,4-alpha-glucan branching enzyme 1)
- TMEM87A (transmembrane protein 87A)
- ZNF395 (zinc finger protein 395)
- ZNF292 (zinc finger protein 292)
- PDE4D (phosphodiesterase 4D)
- RBCK1 (RANBP2-type and C3HC4-type zinc finger containing 1)
- CCDC146 (coiled-coil domain containing 146)
